Organism: Homo sapiens
Source: Harmonizome dataset LINCS L1000 CMAP Signatures of Differentially Expressed Genes for Small Molecules
Set type: small molecule perturbation
Association: gene-small molecule associations by differential expression of gene following small molecule perturbation
Measurement: gene expression by L1000 assay

Increased expression (206):
1060P11.3, ABCB6, ABHD3, ABHD4, ADAMTS1, ADGRG2, ADM, AKR1C1, AKR1C2, AKR1C3, ALCAM, ALDOC, ANKRD12, ANXA1, ARG2, ARHGEF2, ASNS, ATF3, ATF4, ATP2B1, BHLHE40, BIK, BNIP3, BNIP3L, BTG1,
BTG2, BTG3, CAVIN1, CBLB, CCN1, CCN2, CD55, CDC42EP3, CEMIP, CES1, CHMP1B, CKB, CLC, COL1A1, COL1A2, COL9A3, COTL1, COXFA4L2, CSRP1, CSRP2, CTSL, CXCL8, CYP2B7P, DDIT3, DDIT4,
DNAJB1, DNAJB6, DNAJB9, DUSP1, DUSP10, DUSP2, DUSP4, DUSP5, DUSP6, EGLN3, EGR1, EIF2AK3, ELL2, EMP3, ENO2, ENPP1, ERO1A, FADS1, FADS2, FEM1C, FN1, FOSB, FOSL1, FOSL2, FOXD1,
FOXO3, FTH1, FYN, GADD45B, GATA6, GCLM, GLRX, GRB10, HCAR3, HERPUD1, HILPDA, HK2, HMGCS1, HMOX1, HSPA1A, HSPA5, HSPA6, HSPD1, HSPE1, HSPH1, IER5, IFRD1, IGFBP3, INSIG1, ISG20,
ITGA6, ITPRID2, JAG1, JUN, JUNB, JUND, KCNE4, KCNJ15, KDM3A, KLF10, KLF2, KLF4, KLF5, KLF6, KRT23, LDLR, LOXL2, LPAR1, MAFF, MAP1B, MAP1LC3B, MCL1, MDFIC, ME1, MGAM,
MIR22HG, MLF1, MORC4, MT1F, MT1X, MYC, NAMPT, NDRG1, NFIL3, NKX3-1, NPC1, NR4A1, NR4A2, NR4A3, NRN1, ODC1, OSER1, P4HA1, P4HA2, PCSK6, PER1, PGK1, PHLDA1, PHLDA2, PIR,
PLAUR, PMP22, PPP1R15A, PRNP, RAPGEF2, RGCC, RGS2, RIT1, RLF, RND3, S100A8, S100A9, S100P, SAT1, SCD, SEL1L3, SERPINB2, SERPINE1, SERPINE2, SERPINH1, SERTAD2, SFN, SGK1, SH3BP4, SIK1,
SLC16A3, SLC2A3, SLC7A11, SLPI, SNAI2, SOCS2, SRGN, STC1, STEAP1, STX3, TES, TGFBI, TGFBR2, TIPARP, TMEM45A, TMSB15A, TNNT1, TPM4, TREM1, TRIB1, TUBA4A, TUFT1, TXNIP, TXNRD1, UPP1,
VEGFC, VIM, WIPI1, YPEL5, ZBTB18, ZFP36

Decreased expression (51):
ACTA2, ALDH5A1, ARL6IP5, B3GNT1, BAMBI, BCHE, C14orf132, CDH1, CRYBG1, EIF5B, ESR1, EXOSC4, GABRP, GPD1L, GTF3A, GUCY1A1, HMGN3, HOPX, HOXC6, IGFBP5, IGHM, ISOC1, KRT15, KRT7, MGP,
MMP7, MREG, MYH10, NFIB, NOL11, NOP16, NRIP1, PHB1, POLG2, POSTN, PRR15L, PSIP1, PTGDS, RRS1, RUNX1T1, SERPINA3, SORL1, SULF1, SUV39H1, TACSTD2, THAP11, TMT1A, TNS3, TOR1A, WASHC4,
ZFP36L2

Gene list: BRD-K52321331_-666_MCF7_6.0_h_10.0_um
